# VAX2 KO MOUSE GSE19626 CREEDSID GENE 2368

Organism: Mus musculus
Source: Enrichr library TF Perturbations Followed by Expression
Set type: genes differentially expressed after knockdown, knockout, mutation or overexpression of the named gene
Resource: http://www.ncbi.nlm.nih.gov/geo/

Up-regulated or higher (247):
Zp2, Wnt2, Slc2a8, Il21r, Sash3, Tac1, Krt84, Chrna1, Galc, Six1, Crip3, Gata1, Wt1, Nrsn1, Sln, Tcfl5, Noxo1, Mybl1, Matn2, Sh3tc1, Prss12, Acta2, Ttn, Jag1, Rgs5,
Dleu2, Abca2, Gstt2, Rcan2, Glrb, Peg10, Atp2a1, Actn2, Tnnc1, Slc18a3, Nefh, Mmp17, Lpar4, Calcb, Myd88, Pnpt1, Emb, Dysf, Tbx3, Pla2g7, Padi2, Ccl22, Gria2, Cpa2, Gpr83,
Tmeff2, Clstn2, Angptl7, Masp2, Mef2c, Bcan, Tmem87a, Abi3bp, Ano10, Cdhr1, Ifih1, Fbxo6, Chrnb1, Rps19, Plxdc1, Grik1, Slc14a1, Galt, Ptger1, Stk35, Colq, Bnip3, Cdc50b, Myot, Edaradd,
Afmid, Mcm9, Piwil2, Olfml2b, Snhg11, Stard13, Abhd12, Zfpm2, Lst1, Pcsk2, Cd274, Myf5, Adgre1, Map3k7cl, Eva1a, Gzmm, Tnnt2, Myh7, Jph1, Casq2, Sec14l4, Pfn3, Tmem263, Aldh1a2, Tle2,
Smtn, Ehhadh, Trim17, Tmem45a, Dach2, Dmrt1, Cdh15, F11, Dgcr8, Tnni1, Tnnt1, Tifa, Tex12, Gja3, Acta1, Nrk, Upk2, Slitrk1, Prxl2c, Sult1b1, Pcdhb16, Ostf1, Fgf18, Lpxn, Eln,
Pdk4, Cdh10, Arhgef3, Ifitm10, Il1f10, Fbn1, Agap2, Dlk1, Alpk3, Tnc, Alpk2, Rspo2, Serpine1, Sox21, Rad54l2, Tmem120b, Tgfbr2, Mbd4, Cort, Mir155, Zim3, Apip, Aff2, Mybph, St8sia2,
Hacl1, Kcna5, Ccrl2, Agap1, Arrb1, Slc12a3, Csrp3, Pdlim3, Slco1c1, Mymk, Otof, Lypd3, Mylpf, Casp14, Foxn1, Ryr1, Ficd, Kcnq5, Cav3, Ppbp, Slc35c1, Actc1, Myl1, Fgg, Kcne4,
Cyp26a1, Fibin, Itgb1bp2, Epha4, Cpz, F2rl1, Mlxipl, Niban1, Tgfb1i1, Sdr42e1, Ptgir, Ldb3, Hinfp, Hrh2, Isg15, Clec1b, Cngb1, Smpx, Pkdrej, N4bp2l1, Grp, Msc, Tacr3, Slf1, Defb1,
Dync1i1, Pax3, Pxmp2, Ccn3, Hspb2, Itih3, Mpl, Gfi1, Lcor, Ebf2, Tnnc2, Cnbd2, Myl4, Sorcs1, P4ha2, Zfp112, Rilpl2, Rasl10a, Larp1b, Myod1, Abcb10, Hoxc8, Myh3, Lep, Cga,
Penk, Upp1, Ankra2, Ptpn20, Apln, Slc30a2, N4bp1, Alx3, Il5, Mustn1, Dkk4, Ddc, F2rl2, Osgin1, Myog, Spag4, Meox1, Myoz2, Fgf21, Igfbp1, Itgb4, Foxd3

Down-regulated or lower (255):
Pkhd1l1, Vip, Wnk4, Zdhhc14, Sox18, Pcsk4, Fmn2, Grm1, Osbpl10, Fxyd5, Krt15, Cdk2ap2, Zbtb45, Klhl1, Eya1, Anxa8, Ushbp1, Dpep1, Dll1, Krt19, Slc17a6, Mpp2, Ptcra, C2, Bcdin3d,
Nkap, Abcd2, Itga2, Gsap, Sdf2l1, Lrp6, Vax2, Rbks, Gria4, Gal, H1f10, Il12a, Fgf3, Crip1, Tmem205, Miip, Wnt8a, Cfap184, Sprr2d, Dao, Tst, Crybg1, Aqp2, Pld4, Syn2,
Smoc1, Tnfrsf13c, Kera, Gapdhs, Nt5c3, Apcdd1, Tradd, Gjb2, Dpep3, Acot4, Sncg, Map1lc3a, Edil3, Hnmt, Arg1, Krt5, Sla2, Rybp, Xist, Krtcap3, Rpl39l, Polr2f, Lrp5, Casp4, Bmal1,
Sez6l, Gpn2, Cldn23, Il27ra, Casp1, Slc27a4, Cdk18, Mfng, Ptf1a, Gng3, Chodl, Elmo1, C1qtnf3, Rac3, Gbp3, Bnc1, Hoxd9, Rel, Tbc1d17, Atf7ip, Abcd1, Lbx2, Mfsd8, Grb14, Dph1,
Cacng4, Eppk1, Slc10a3, Lhx2, Slc26a5, Lats1, Pgc, Gpr84, Tsga13, Bsn, Perp, Pitx3, Tekt2, Mmp7, Cd5l, Prss8, Sugct, Tubb3, Gga1, Hes5, Dyrk3, Dcaf5, Scml2, Ggt1, Agap3,
Trex2, Cxcl14, Celsr3, Krtap8-1, Fbxo16, Pax1, Cd46, Helz2, Thpo, Scel, MT2A, Cd244a, Wwc1, Lats2, Stap1, Afg1l, Serping1, Lgr5, Fgf14, Klk4, Trim29, Calml3, Agpat3, Il1a, Gpsm3,
Dmap1, Nipsnap3b, Aldh1a3, Dtx1, Syt3, Wdpcp, Mog, Nhlh1, Rab6b, Snx11, Gdf1, Zbtb3, Lat, Recql4, Mmp20, Mvp, Pglyrp1, Echdc2, Slamf8, Ggnbp1, Krt14, Tulp1, Stard10, Nr0b1, Cdhr5,
Agtrap, Slc75a1, Gabrp, S100a6, Pfn1, Elovl7, Ctla4, Slc25a5, Serpind1, Cd207, Fezf2, Ptgr3, Ttc8, Mybl2, Cacna1b, Srms, Yjefn3, Cldn6, C1ql1, Tnfrsf21, Stmn3, Tcf7, Pidd1, Cldn7, Rhpn2,
Gamt, Tenm2, Dpt, Rap1gap, Ncoa2, Cbr3, Rhbdl3, Pgam2, Vstm2a, Ganc, Cep164, Ribc2, Gipc3, Plekhs1, Kcnj10, Ppl, Igfbpl1, Ctrb1, Hmgcr, Met, Cdk5rap2, Pik3c2g, Dmc1, Cpn2, Arsi,
Spo11, Guca1b, Slc1a2, Cybrd1, Abcc3, Ovol2, Blnk, Anxa9, Sgsm3, Bub1, Gprc5c, Klf12, Tepsin, Notum, Vgll1, Pla2g2a, Ccdc163, Abcc9, Adam11, Mmp9, Slc26a4, Rpl17, Pomt1, Ina, Dbndd2,
Apba2, Tfap2d, Ucn2, Angptl6, Sh2d3c

Study: GSE19626
